Perturbed factor: Dmrt1 (DataSet_11_024)
Organism: Mus musculus
Source: KnockTF
Method: differential expression after knockdown or knockout of a transcription factor or cofactor; direction is not given

Most changed genes, in the source's order (500):
Chgb, Dmrt1, Dbh, Dgkk, Phox2b, Rgs4, Tbx20, Resp18, Myt1, Chga, Tmem130, Snap25, Gtsf1, Stmn3, Slc18a1, Prg2, Ret, Insm2, Gjd2, Tox2, Insm1, Mamdc2, Th, Nap1l5, Jakmip2,
Tdrd5, H2-Aa, Islr2, Disp2, Slc18a2, Gtsf1l, Ctrb1, Dlx2, Phox2a, Cst9, Gabrg1, Foxq1, Stfa3, Iqcg, Tex19.2, Sgcg, Piwil4, Fgf13, Cdhr1, Slc1a1, Clec12b, Tfap2b, Dlx5, Taf7l, Lonrf3,
Slc13a5, Isl1, T, Fbxo41, Stfa2l1, Magea5, Ear1, Arhgap36, St18, Zar1, Morc1, Col2a1, Ralyl, S100a9, S100a8, Prr9, Fam236f, Gch1, Mgat4a, Ctnna2, Galnt5, AU015836, Ngp, Afp, Sult4a1,
Nxf2, Olfm4, Rhox9, Cyb561, Dmrt2, Siglece, Sp7, Tal1, Prap1, Slc6a2, Hmgcs2, Foxh1, 1700018B24Rik, Mylpf, Lcn2, Alb, Sycp1, Syn1, Tnni1, Cwh43, Mmp19, Six1, Ednrb, Snord89, Asb9,
Serpina5, Col9a1, Exd1, Sgms1os1, Spdyaos, Ermn, Pnlip, Adm, 4930486L24Rik, Cimip4, Ripk4, Chp2, Slc15a2, Kazald1, Cd274, Tfap2c, Ascl1, Hsd17b1, Ddc, Insc, Upp1, Hsd17b3, Mogat2, Celsr3, Kifc2,
Dancr, Tex12, Msx2, Syp, Rab27a, Pdia4, Olfm3, Mlana, Klk1, Unc80, Dmrt3, Sh3gl2, Oasl2, Gatm, Fam3b, Pgm5, Vsig1, Cfi, Ear3, Glis3, Stra8, Adhfe1, Tdrd12, Samd5, Pik3r3,
Tub, Cdkl4, Sptbn2, Mup10, Triml1, Ltbp2, Slc22a3, Irx3, Spock3, Lrrc37, Cyp2s1, Als2cl, Scn3b, Tmem100, Pglyrp1, Parp9, Dock3, Mybphl, Chodl, Sh2d4a, Tox, Tmem40, Tktl1, Sh3d19, Lrsam1,
Plekha4, Pnliprp2, Spink4, Clec1b, Fstl5, Sycp3, Parg, Slc25a18, Dhrs11, Spire2, Spock1, Tle6, Ccl12, F2, Nefl, Col8a1, AU018091, Unc5d, Nrsn1, Clstn2, Cited1, Klhl30, Asz1, Mep1b, Camk2d,
Hesx1, Pclo, Scg3, Tex16, C3ar1, Ppp1r14c, Lefty1, Sybu, Slfnlnc, Ism1, Lbh, Sp6, Tmem62, Fkbp6, Mab21l2, Rab3b, Gja4, Gstm6, Gpr37, Zfp750, Fbxo32, Myl4, Stx1a, Trim71, Scn3a,
Dusp15, Mt2, Endov, Peg10, Mmd2, Tex19.1, Lrrc4c, Rasgrp1, B230216N24Rik, Ppp1r17, Meg3, Piwil2, Rnf152, Efcab10, Sdc4, Fzd9, Adcyap1, Prune2, Zbtb20, Adad1, Radil, Ptger3, Lefty2, Ltf, Reep2,
Col9a2, Pnmt, Cldn1, Coxfa4l2, Hdgfl1, 4933438K21Rik, Dmp1, Fos, Thbs2, Syt1, C030034I22Rik, Lyl1, Nos1, Angptl7, Tnfaip6, Hbb-bh1, Asah2, Myo1a, C1ql1, Snord104, Gstm3, Fam163a, Rigi, Pcp4, Scgn,
Cpa2, Crygs, Chsy3, Cldn5, Ampd3, Cartpt, Kcnc2, Psors1c2, Sox8, Pmaip1, Ammecr1, Psma8, Pfkp, Grap, Lgmn, Otop1, Miso1, Igfbp1, Zfp692, Pde4b, Cd53, Lin28a, Hsbp1l1, Nalcn, Dtx3,
Camp, Fcnb, Calb1, Smpdl3b, Aqp5, Rhox6, B130024G19Rik, Ccdc141, Il1r1, Osbpl3, Zfp9, Dmkn, Fst, Ano4, Reep6, Has3, Id4, 1700086O06Rik, Gpr19, Aire, Zfp654, Egfl7, Stk31, Ttc34, Sytl4,
2900009J06Rik, Sgk3, Bmal1, Ces1d, Prss29, Plvap, Zdhhc23, Acap1, Lonrf2, Atp13a5, Mrc1, Tex14, Wnt7a, Fabp7, 4933427D06Rik, Rnase1, Cdsn, Abhd3, Ankrd16, C5ar1, Nr0b1, Rgs10, Dusp28, Scara5, Cckar,
Rragd, Mlc1, Spp1, Cnga1, Pgbd5, Agpat3, Trim9, Ccdc172, Arhgef16, Itprip, Slc6a20a, Phxr4, Rora, Kctd14, Dnph1, Gpm6a, Ctnnd2, Mfng, Ovgp1, Heg1, Smg5, Rap1gap, Dpf3, Tle2, 1110046J04Rik,
Zic2, Cacna1c, Susd3, Zic5, Cripto, Cdh26, Snap91, Grin3a, Prl3b1, Hand1, Tesc, Ifi27l2a, Tfcp2l1, Dbr1, Nmrk1, Tex101, Nr5a1, Gpr83, Atg14, Pcdhb21, 6030498E09Rik, Ngef, Chrna7, 9430015G10Rik, Nlrp4c,
Cntn6, Plekha7, Acy3, Shd, Nipal1, Adamts10, Slc7a9, Rbm24, Arap2, Dpysl4, Slc9b1, Slc52a3, Clec14a, Scn7a, Notch4, Tmem14a, Syn2, Ccr5, Rb1, Hspa4l, S100b, Tsc22d3, Gdf3, Stard8, Reno1,
Ar, Zbtb45, Mapk10, Bhlhe22, Eno3, Gimap4, Plekha2, Qpctl, Tst, Sirt7, Nts, Agmat, Slc4a1, Arl15, Pgm2l1, Mall, Gm10791, Zdbf2, Kcnma1, Rit2, Dnd1, Nxf3, Col12a1, Xkrx, Taf9b,
Zfyve28, Gabrb3, Ptpn20, Kirrel1, Prr16, Bean1, She, Pacrg, Tspan32, Ccdc117, Eppk1, Aldh1a7, Cst8, Apold1, Pi16, Col8a2, 5430416N02Rik, Hmg20b, Spa17, Rabep2, Stc2, Foxf1, Vwce, Gfra3, Ptgr1,
Epgn, Lyve1, Sirt3, Arhgap30, Snhg26, Cpxm1, Dbndd2, Gm4285, Dna2, Kcp, Vstm5, Vmn1r51, Prox1, Ntsr1, Pcdhb16, C1qtnf3, Myh3, Ceacam10, Pla2g7, Wnk3, 5033406O09Rik, Scg5, Cd9, L1td1, Hsd17b11
